bethanechol-5114
Homo sapiens, Harmonizome dataset CMAP Signatures of Differentially Expressed Genes for Small Molecules

Set type: small molecule perturbation
Association: gene-small molecule associations by differential expression of gene following small molecule perturbation
Measurement: gene expression by microarray

Increased expression (100):
ALPG UPK1B COQ7 CCDC88C PRKACA NRN1 SMG7 TMEFF1 RBMS2 TUBB2B SECISBP2 CAMKMT CDT1 ITGB5 SLC12A4 MYH14 LATS1 LRP4 TSPAN12 DZIP1 CHRDL1 MXD4 LAT2 CPLANE1 ARHGAP26
URB1 INPP4A PPIL2 ST20 MAPKAPK2 TCL6 RGS10 IFT70A RCN3 AFDN INF2 CENPT ZNF37BP KLHL25 SFTPB KHSRP TMC6 ZMIZ2 TBC1D30 TUT4 CD300C GRTP1 RPL10 EDNRA ZFTRAF1
SLC4A3 TBX5 OPA3 HDAC7 FRMPD1 FKRP ASAP3 PECAM1 SLC35D1 ZNF710 MINDY2 NFX1 RPS3A UST SAA3P RETREG1 RPS6KA2 PCDHB3 HIC2 SARM1 ONECUT2 FAM53B ELK4 CRY2 CYP1A1
SCN4A CRYGC ZNF492 ICA1 GLB1L FAM131B RUNX1 PPP3R1 ECE1 BRINP2 ZNF821 TRMT1 ASTN2 TCF3 CADM1 PDLIM5 OGFR NAB2 CCNA1 MAP2K6 HOOK1 KCTD13 RIN3 ETV4 AURKC

Decreased expression (95):
- ABHD18 (abhydrolase domain containing 18)
- ADGRB2 (adhesion G protein-coupled receptor B2)
- AGPAT3 (1-acylglycerol-3-phosphate O-acyltransferase 3)
- AMT (aminomethyltransferase)
- ATAT1 (alpha tubulin acetyltransferase 1)
- B4GALNT1 (beta-1,4-N-acetyl-galactosaminyltransferase 1)
- BATF3 (basic leucine zipper ATF-like transcription factor 3)
- BCAS3 (BCAS3 microtubule associated cell migration factor)
- BTBD8 (BTB domain containing 8)
- C1orf105 (chromosome 1 open reading frame 105)
- CA11 (carbonic anhydrase 11 (inactive))
- CBL (Cbl proto-oncogene)
- CBLIF (cobalamin binding intrinsic factor)
- CDK6 (cyclin dependent kinase 6)
- CENPO (centromere protein O)
- CFAP45 (cilia and flagella associated protein 45)
- COX6A2 (cytochrome c oxidase subunit 6A2)
- CPA4 (carboxypeptidase A4)
- CPPED1 (calcineurin like phosphoesterase domain containing 1)
- CSF1R (colony stimulating factor 1 receptor)
- CYP7B1 (cytochrome P450 family 7 subfamily B member 1)
- DAPP1 (dual adaptor of phosphotyrosine and 3-phosphoinositides 1)
- DEPTOR (DEP domain containing MTOR interacting protein)
- EPHA4 (EPH receptor A4)
- EYA3 (EYA transcriptional coactivator and phosphatase 3)
- FAM184A (family with sequence similarity 184 member A)
- FBRS (fibrosin)
- FKBP5 (FKBP prolyl isomerase 5)
- FUZ (fuzzy planar cell polarity protein)
- GALK1 (galactokinase 1)
- GPRIN2 (G protein regulated inducer of neurite outgrowth 2)
- H1-4 (H1.4 linker histone, cluster member)
- H2BC11 (H2B clustered histone 11)
- HOXA1 (homeobox A1)
- HOXC5 (homeobox C5)
- ICOS (inducible T cell costimulator)
- IDI2-AS1 (IDI2 antisense RNA 1)
- IFNA2 (interferon alpha 2)
- IFNAR1 (interferon alpha and beta receptor subunit 1)
- IKZF5 (IKAROS family zinc finger 5)
- IL22 (interleukin 22)
- IRAK4 (interleukin 1 receptor associated kinase 4)
- KCNN1 (potassium calcium-activated channel subfamily N member 1)
- KRT86 (keratin 86)
- LOC390998
- LOXL3 (lysyl oxidase like 3)
- LRRK1 (leucine rich repeat kinase 1)
- LY6G5C (lymphocyte antigen 6 family member G5C)
- MBTPS2 (membrane bound transcription factor peptidase, site 2)
- MCC (MCC regulator of Wnt signaling pathway)
- MFGE8 (milk fat globule EGF and factor V/VIII domain containing)
- MGC12488
- P2RY1 (purinergic receptor P2Y1)
- PARD6A (par-6 family cell polarity regulator alpha)
- PDE6C (phosphodiesterase 6C)
- PRKG2 (protein kinase cGMP-dependent 2)
- PRKRIP1 (PRKR interacting protein 1)
- PRSS22 (serine protease 22)
- PTCD2 (pentatricopeptide repeat domain 2)
- RAB3A (RAB3A, member RAS oncogene family)
- RAB4B (RAB4B, member RAS oncogene family)
- RAC3 (Rac family small GTPase 3)
- RBMS3 (RNA binding motif single stranded interacting protein 3)
- RELB (RELB proto-oncogene, NF-kB subunit)
- RPL13P5 (ribosomal protein L13 pseudogene 5)
- SCN1B (sodium voltage-gated channel beta subunit 1)
- SCUBE3 (signal peptide, CUB domain and EGF like domain containing 3)
- SETD6 (SET domain containing 6, protein lysine methyltransferase)
- SH3GLB2 (SH3 domain containing GRB2 like, endophilin B2)
- SLC3A1 (solute carrier family 3 member 1)
- SLC44A1 (solute carrier family 44 member 1)
- SNPH (syntaphilin)
- SPRYD7 (SPRY domain containing 7)
- STAG3 (STAG3 cohesin complex component)
- SUGCT (succinyl-CoA:glutarate-CoA transferase)
- SULT2B1 (sulfotransferase family 2B member 1)
- TAGLN3 (transgelin 3)
- TAOK1 (TAO kinase 1)
- THRB (thyroid hormone receptor beta)
- TMEM132A (transmembrane protein 132A)
- TMEM212 (transmembrane protein 212)
- TRIM25 (tripartite motif containing 25)
- TRIM45 (tripartite motif containing 45)
- TSC22D4 (TSC22 domain family member 4)
- TSPAN1 (tetraspanin 1)
- UBQLN4 (ubiquilin 4)
- VGF (VGF nerve growth factor inducible)
- WDR33 (WD repeat domain 33)
- ZBTB33 (zinc finger and BTB domain containing 33)
- ZNF222 (zinc finger protein 222)
- ZNF225 (zinc finger protein 225)
- ZNF254 (zinc finger protein 254)
- ZNF446 (zinc finger protein 446)
- ZNF76 (zinc finger protein 76)
- ZNHIT2 (zinc finger HIT-type containing 2)
